4mu8C
Homo sapiens, Harmonizome dataset DeepCoverMOA Drug Mechanisms of Action

Link: https://pubchem.ncbi.nlm.nih.gov/compound/12934390
Set type: drug perturbation
Association: gene-small molecule associations by differential expression of gene following small molecule perturbation
Measurement: protein expression by mass spectrometry

High expression (100):
- PIP (prolactin induced protein)
- CYP1A1 (cytochrome P450 family 1 subfamily A member 1)
- FAM135B (family with sequence similarity 135 member B)
- FARP2 (FERM, ARH/RhoGEF and pleckstrin domain protein 2)
- BCAM (basal cell adhesion molecule (Lutheran blood group))
- MT2A (metallothionein 2A)
- USP27X (ubiquitin specific peptidase 27 X-linked)
- ITGA1 (integrin subunit alpha 1)
- WWC2 (WW and C2 domain containing 2)
- ELMO1 (engulfment and cell motility 1)
- PCSK5 (proprotein convertase subtilisin/kexin type 5)
- ABTB1 (ankyrin repeat and BTB domain containing 1)
- INVS (inversin)
- SLC29A2 (solute carrier family 29 member 2)
- RMI2 (RecQ mediated genome instability 2)
- ZFYVE28 (zinc finger FYVE-type containing 28)
- TNXB (tenascin XB)
- ALMS1 (ALMS1 centrosome and basal body associated protein)
- SET (SET nuclear proto-oncogene)
- CTNND2 (catenin delta 2)
- DNAL4 (dynein axonemal light chain 4)
- AKAP12 (A-kinase anchoring protein 12)
- FBXL16 (F-box and leucine rich repeat protein 16)
- TET2 (tet methylcytosine dioxygenase 2)
- ATXN2 (ataxin 2)
- PAFAH1B2 (platelet activating factor acetylhydrolase 1b catalytic subunit 2)
- JADE2 (jade family PHD finger 2)
- POC1A (POC1 centriolar protein A)
- ZNF580 (zinc finger protein 580)
- TP73 (tumor protein p73)
- FRRS1 (ferric chelate reductase 1)
- CGNL1 (cingulin like 1)
- ZNF799 (zinc finger protein 799)
- ADGRF1 (adhesion G protein-coupled receptor F1)
- CST6 (cystatin E/M)
- ZC3H14 (zinc finger CCCH-type containing 14)
- ALDH1A3 (aldehyde dehydrogenase 1 family member A3)
- EPC1 (enhancer of polycomb 1)
- SNTB1 (syntrophin beta 1)
- DCLRE1C (DNA cross-link repair 1C)
- COA5 (cytochrome c oxidase assembly factor 5)
- ODC1 (ornithine decarboxylase 1)
- ABLIM2 (actin binding LIM protein family member 2)
- ZBED8 (zinc finger BED-type containing 8)
- DCLRE1B (DNA cross-link repair 1B)
- CAPN15 (calpain 15)
- GDA (guanine deaminase)
- FAM193A (family with sequence similarity 193 member A)
- GNG5 (G protein subunit gamma 5)
- CCDC77 (coiled-coil domain containing 77)
- CHN1 (chimerin 1)
- LGALSL (galectin like)
- SLF2 (SMC5/6 complex localization factor 2)
- DERPC (DERPC proline and glycine rich nuclear protein)
- HIPK1 (homeodomain interacting protein kinase 1)
- STUB1 (STIP1 homology and U-box containing protein 1)
- GPRC5C (G protein-coupled receptor class C group 5 member C)
- EPB41L1 (erythrocyte membrane protein band 4.1 like 1)
- KLHL2 (kelch like family member 2)
- IL6ST (interleukin 6 cytokine family signal transducer)
- CDK6 (cyclin dependent kinase 6)
- H3C1 (H3 clustered histone 1)
- ZFP62 (ZFP62 zinc finger protein)
- RCAN3 (regulator of calcineurin 3)
- CEBPA (CCAAT enhancer binding protein alpha)
- HMGCR (3-hydroxy-3-methylglutaryl-CoA reductase)
- ARHGEF35 (Rho guanine nucleotide exchange factor 35)
- NDE1 (nudE neurodevelopment protein 1)
- MRC2 (mannose receptor C-type 2)
- OGG1 (8-oxoguanine DNA glycosylase)
- RFX7 (regulatory factor X7)
- PRKAA2 (protein kinase AMP-activated catalytic subunit alpha 2)
- MT1X (metallothionein 1X)
- SNTA1 (syntrophin alpha 1)
- KSR2 (kinase suppressor of ras 2)
- SMAD3 (SMAD family member 3)
- RNF145 (ring finger protein 145)
- KCTD18 (potassium channel tetramerization domain containing 18)
- RNF17 (ring finger protein 17)
- ITGB5 (integrin subunit beta 5)
- PEX1 (peroxisomal biogenesis factor 1)
- DUS4L (dihydrouridine synthase 4 like)
- SP100 (SP100 nuclear body protein)
- ANTXR1 (ANTXR cell adhesion molecule 1)
- NRM (nurim)
- RNF4 (ring finger protein 4)
- RPGR (retinitis pigmentosa GTPase regulator)
- SCNN1A (sodium channel epithelial 1 subunit alpha)
- SCAPER (S-phase cyclin A associated protein in the ER)
- B2M (beta-2-microglobulin)
- HEXIM2 (HEXIM P-TEFb complex subunit 2)
- CECR2 (CECR2 histone acetyl-lysine reader)
- MLXIPL (MLX interacting protein like)
- ATXN7L3B (ataxin 7 like 3B)
- DTX3L (deltex E3 ubiquitin ligase 3L)
- SASH1 (SAM and SH3 domain containing 1)
- PRR3 (proline rich 3)
- ESYT2 (extended synaptotagmin 2)
- SLC25A39 (solute carrier family 25 member 39)
- KLHL24 (kelch like family member 24)

Low expression (99):
SAT2 ZNF445 C5 CCDC158 AZGP1 SHFL TRHDE FTL RAB40C ERC2 SCN11A DISP1 ETS1 CDKN1A CREB3L2 PKLR THAP9 INHBA DNAJB9 CPEB2 SLC4A11 CDKN1B SLC6A17 FUNDC1 CTSL
THBS2 TP53 CD82 ANGPTL4 GRAMD2B TNFSF9 LIME1 PLAUR MDM2 CCDC57 UBE2W CLCN6 SIDT2 AHR SEC24D CERK FBXW7 BRD9 RASSF2 SEMA3C ZNF440 TNFAIP1 HBA1 SH3RF2 PHLDA3
SAMTOR CORO2B UBIAD1 CLASP1 ARL4A TRAM1 ZFP36 OASL GPR180 PER2 SQSTM1 CIB1 MT-ND5 TDG FBXO46 ABCD1 CYBRD1 CCT6B ACSL6 CRYBG2 RPGRIP1L PTK2B TPK1 SLC31A1 BOK
ABCD4 SNCA TMEM39A GGT7 F2 RNASE4 MKX SEC11C ERO1B MYL3 PPARD FERRY3 LRP6 DPP4 BBS9 SESN2 DNAH8 TIMP3 CAPZB ACVR1B HKDC1 H2AC18 ZNF669 CLK4
